Gene list: CPC017 ASC 24H-piperacetazine-10.0
Species: Homo sapiens
Database: Enrichr library LINCS L1000 Chem Pert
Set type: genes differentially expressed after treatment with a drug or compound
Resource: https://clue.io/

Up-regulated or higher (76):
- ABCC8 (ATP binding cassette subfamily C member 8)
- ALDH9A1 (aldehyde dehydrogenase 9 family member A1)
- ALDOA (aldolase, fructose-bisphosphate A)
- ARHGEF10 (Rho guanine nucleotide exchange factor 10)
- BAIAP2 (BAR/IMD domain containing adaptor protein 2)
- BNIP3 (BCL2 interacting protein 3)
- CCKAR (cholecystokinin A receptor)
- CDC16 (cell division cycle 16)
- CLEC16A (C-type lectin domain containing 16A)
- CLEC1B (C-type lectin domain family 1 member B)
- CLEC2B (C-type lectin domain family 2 member B)
- CLN8 (CLN8 transmembrane ER and ERGIC protein)
- CPD (carboxypeptidase D)
- CRTAP (cartilage associated protein)
- CSK (C-terminal Src kinase)
- CXCR4 (C-X-C motif chemokine receptor 4)
- DLGAP2 (DLG associated protein 2)
- DTNA (dystrobrevin alpha)
- EXT1 (exostosin glycosyltransferase 1)
- FOXC2 (forkhead box C2)
- G3BP1 (G3BP stress granule assembly factor 1)
- GPATCH8 (G-patch domain containing 8)
- GTF2H2B (general transcription factor IIH subunit 2B (pseudogene))
- HAVCR1 (hepatitis A virus cellular receptor 1)
- HUNK (hormonally up-regulated Neu-associated kinase)
- IGHM (immunoglobulin heavy constant mu)
- IGKC (immunoglobulin kappa constant)
- ITGA2B (integrin subunit alpha 2b)
- ITGB1BP1 (integrin subunit beta 1 binding protein 1)
- JPT2 (Jupiter microtubule associated homolog 2)
- KAT8 (lysine acetyltransferase 8)
- KCNN4 (potassium calcium-activated channel subfamily N member 4)
- KDM5B (lysine demethylase 5B)
- KNG1 (kininogen 1)
- L1CAM (L1 cell adhesion molecule)
- LOX (lysyl oxidase)
- MAGOH2P (mago homolog 2, pseudogene)
- MAN2B1 (mannosidase alpha class 2B member 1)
- MLEC (malectin)
- NEU2 (neuraminidase 2)
- NPRL3 (NPR3 like, GATOR1 complex subunit)
- NR3C1 (nuclear receptor subfamily 3 group C member 1)
- NRXN3 (neurexin 3)
- PLCE1 (phospholipase C epsilon 1)
- PLEKHH3 (pleckstrin homology, MyTH4 and FERM domain containing H3)
- PNLIPRP2 (pancreatic lipase related protein 2 (gene/pseudogene))
- POLR1HASP (POLR1H antisense, pseudogene)
- PPP2R5B (protein phosphatase 2 regulatory subunit B'beta)
- PRPF18 (pre-mRNA processing factor 18)
- PRPF4 (pre-mRNA splicing tri-snRNP complex factor PRPF4)
- PSORS1C2 (psoriasis susceptibility 1 candidate 2)
- RGS10 (regulator of G protein signaling 10)
- SFI1 (SFI1 centrin binding protein)
- SFN (stratifin)
- SIGLEC8 (sialic acid binding Ig like lectin 8)
- SIRT3 (sirtuin 3)
- SLC30A3 (solute carrier family 30 member 3)
- SPICE1 (spindle and centriole associated protein 1)
- TBC1D1 (TBC1 domain family member 1)
- TCEAL4 (transcription elongation factor A like 4)
- TGM2 (transglutaminase 2)
- TJAP1 (tight junction associated protein 1)
- UBR7 (ubiquitin protein ligase E3 component n-recognin 7)
- WASF3 (WASP family member 3)
- WSB1 (WD repeat and SOCS box containing 1)
- ZNF839 (zinc finger protein 839)
- ZNF84 (zinc finger protein 84)
- ZNF93 (zinc finger protein 93)
- ZNHIT1 (zinc finger HIT-type containing 1)
- ZNRF4 (zinc and ring finger 4)
- ZP2 (zona pellucida glycoprotein 2)
- ZRSR2 (zinc finger CCCH-type, RNA binding motif and serine/arginine rich 2)
- ZSCAN12 (zinc finger and SCAN domain containing 12)
- ZSCAN16 (zinc finger and SCAN domain containing 16)
- ZYX (zyxin)
- ZZEF1 (zinc finger ZZ-type and EF-hand domain containing 1)

Down-regulated or lower (64):
ABLIM1, ACOX1, ACYP2, ADCY2, ADGRE5, AKR1C1, ALDOB, ALPL, AP3S2, APBB2, APOC4, APOE, ARHGAP25, ASGR2, ATP7A, ATXN7L1, BABAM2, BBX, BCAT1, BCL2, BRCA2, BRD4, BTC, CALM1, CCDC33,
CCDC40, CCND3, CD33, CHD7, CHRNA3, CLCNKB, CNOT6, CPNE6, CRIPT, DEPDC5, DNAL4, DOK4, DRD1, EAF2, EHMT1, ESRRA, ESS2, FGA, FN1, GM2A, GRM1, GYS1, H3C11, HBS1L, HRH3,
HTR3A, IGFBP1, IKBKE, NALF2, NPC1, PDE4DIP, RACK1, RETREG2, SBSPON, SPAG4, TARBP1, YJU2, ZWILCH, ZXDC
